# AD-29-IG16_10uM

Organism: Homo sapiens
Source: Harmonizome dataset NIBR DRUG-seq U2OS MoA Box Gene Expression Profiles
Set type: drug perturbation
Association: gene-drug perturbation associations by differential expression of gene following drug perturbation
Measurement: gene expression by RNA-seq

Dose=10uM, Dibenzalacetone, N-Myristoyltransferase 1 (NMT1) Inhibitors targeting NMT1 (Novartis, 640180)

Increased expression (318):
ATP6V0B, TIMP1, HMGA1, HRNR, KISS1, TGM2, MMP9, FTL, ID3, ITGB5, TNIP1, RHOC, SH3BGRL3, CIB1, PSMD2, RPL18A, SCG5, MFSD2B, FTH1, MT2A, SQSTM1, SAA2, CD59, SPHK1, PLEC,
FKBP1A, UPP1, RNASEK, RPS5, HGS, PFN1, ARPC1B, MRPL12, ADRM1, AUP1, PLAUR, MVP, TM4SF1, EIF4EBP1, SRMS, BLVRB, ROBO4, TMEM205, CTSB, ITPA, MYDGF, BOP1, MYEOV, CLTB, CSNK1E,
OAZ1, HDAC5, PPP1R14B, CLEC11A, ETV4, SLC52A2, SEC61A1, ESM1, SELENOM, CD44, SMAGP, SNRPB, LINC02762, C8orf33, RELB, SPNS1, PSMB5, PTRH1, TMEM147, RPS15, RANGAP1, TSPO, LAMC2, SLC3A2, SSR3,
MAP2K3, SSR4, DDX41, MRPL41, FXYD5, RPL37A, GSTO1, RPS19BP1, RPL18, PSMB7, SHC1, RRP9, PPP1R15A, ZNRD2, NLRP3, TRAF1, IPO4, ERCC1, SNU13, GADD45GIP1, ETNK2, PSMB6, FOXD1, MT1H, GUK1,
EIF3G, MAPKAPK3, PHB2, PRDX5, CLIC1, TRIP6, SPANXB1, AGTRAP, TMEM208, FAU, ARHGAP22, FARSA, BEST1, ALPL, PRAF2, IL32, HLA-E, ZNHIT1, AP2S1, RPLP1, IL4I1, ITM2C, EFHD2, GIT1, UBC,
CCL3, EHBP1L1, KRT18, GRAMD1B, ZMPSTE24, EEF1AKMT4, RPS2, EIF5AL1, EIF3C, GPNMB, IL18, MAP7D1, TIMM13, NOP10, UBA52, TSPAN4, SMOX, SOD2, PSMB3, PLK3, RPL8, CD3D, VGF, SF3B5, JSRP1,
TNFRSF12A, RPS17, RPLP2, CCNI, NME1, GSTP1, LTBR, POLR2I, PRDX1, TMBIM6, NEDD4L, OAF, BCAN, LY6E, IFITM2, PSMC4, SLAMF9, NPDC1, DVL1, EXOSC4, SERF2, FIS1, NDUFA13, ST6GALNAC4, RPS9,
LAMTOR1, CLPP, PSMB2, IRAK1, CATSPER1, NDUFAF8, PPP1R18, AVPI1, COX6B1, FDX2, SHISA5, RHOG, TGFB1, PHC2, ZNF593, NFKB2, HSPA6, EEF1G, CTSS, TUSC2, TIMM17B, GRINA, RPL28, PQBP1, MDH2,
SZRD1, GABARAPL1, ADAM15, PSMD3, RHOF, IMP4, AMPD2, GNG4, ISG20, LTB, CCND3, TUFM, ESRRA, NUDC, OSBP2, POLR2F, NHP2, SDC4, PLAU, FMNL1, PPP1R16A, IFITM3, PES1, FOSL1, KCNMA1,
CTC1, S100A11, PRR7, MRPL13, GPR176, REX1BD, SYTL3, MGLL, NPM3, KLHL21, VPS25, RACK1, GMFG, PSMG3, SLC25A19, MFSD12, MFAP5, PPP6R1, SNX8, DRC4, VEGFC, SLC25A39, AURKAIP1, MAPKAP1, YIF1A,
ELOVL1, ENPP1, TMEM158, CD300LB, YRDC, DUS1L, SERPINA1, TRAF4, PTGES2, CCDC137, DDRGK1, PPAN-P2RY11, RCSD1, STX1A, MCTS1, TMEM109, NOP53, RPL35, FAM174C, SCO2, IL24, NFASC, STARD3, METTL26, SEMA7A,
CTTN, SCAMP3, LPXN, MRPS2, SLC25A37, BAG6, CD82, CACNA2D4, CHPF, KCNG1, PSMD13, ENKD1, PLEKHB2, MGAT4B, IDH3G, TRMU, PSMB4, BNIP1, ATOX1, PPP2R2D, SPSB3, TNFAIP1, UBTD1, FOXO1, PSMD4,
G0S2, SLC66A1, DDX49, FOXO4, IFI27L2, IMPDH1, RFTN1, CBX6, GPX3, CSDE1, CYP1A1, SCAND1, CSNK2B, PLPP2, ZNF114, LIMCH1, EDF1, DEF8

Decreased expression (259):
TPM1 TMSB4X MAGED1 DHRS2 TAGLN KRT17 HSPB1 PDLIM1 CPA4 PCLAF PCLO STMN1 CLPTM1L COL1A1 FSTL1 HAPLN1 SPARC FDFT1 REXO2 TMSB15B TMEM37 RRM2 KRT75 GXYLT2 MSMO1
EDN2 SDC2 ALOX5 RHOBTB3 CNN3 LMCD1 KRT80 CRABP2 ERG28 SSC4D HSPA1A RAB7B CXCL14 FHL2 MCM7 CYB5A KREMEN2 C1QTNF12 GNAS S100A10 NPPB TNNT1 MMP24 FOXS1 DTYMK
AP1M2 CNN1 DNAJB1 SCD DUT TUBB2B EHD2 ST13 PGK1 COL16A1 ANXA10 PAFAH1B3 SLC39A11 SDR39U1 GADD45B TUBB SERPINE1 LOXL4 FADS2 MARCKSL1 PFDN1 SERPINH1 PDXK SLC12A7 RBM3
MMP23B TOP2A GLS2 LOXL1 TGFBI ADGRG1 GSTM4 BMP4 LRRN1 TYMS SDK1 SDC1 SREBF2 ATG10 ACKR3 SEPTIN3 CA12 RBP1 GSN PAPSS1 CDKN3 GLIPR2 METRNL HNRNPD MAB21L4
TIMP3 PPP1CC DYSF S100A2 BIRC7 WNT11 SNAPC1 JPT1 SOX4 HIP1 IMPA2 SHOC1 HSD11B1L MAP1B DNAJB2 PGM1 LFNG PRAG1 KRTAP2-3 WNT6 ARSI KRT14 KRT8 HCFC1R1 LDLRAD4
YPEL1 MPP7 FSCN1 TNNT2 FBXL12 MUC1 CLDN4 EIF4A2 ARL6IP1 DYNLL1 MDK TCF25 KIF20B LCTL RAP2B MRPL33 MAGEA1 IL13RA1 RAB32 SCX NXN MAGED4B UXT HSPA8 GALNT17
RHOB CD70 GP6 RNF103-CHMP3 HSP90AB1 HMGCS1 DHCR24 TGFB2 DKK3 RUNX2 APLP1 SEMA3B EIF4G2 TNNI3 OIP5 TUBA3C SRSF3 DCHS2 FXYD6-FXYD2 MXD3 ACTG1 STARD3NL COMMD6 IGFBPL1 KRT10
NUAK1 ARL3 CALM1 KCNMB4 R3HDM1 ECH1 RAB11FIP4 GRHPR IDH1 CREB3L1 ALPP AHNAK SUMO2 STRA6 ARHGAP11A LAMA5 LGMN ZXDB ARLN HADH PDIA6 PHLDB2 MPC2 CDKN2C MAPK9
COMMD3-BMI1 MN1 CCDC3 COIL P3H2 KATNAL1 SMIM29 LGALSL EDIL3 C5orf46 SH3BP5 CYTL1 CALM2 MYL9 DUSP12 RAB20 SELENOW PXMP2 YWHAG SOCS1 MAGT1 KLHL4 PER3 COL18A1 TUFT1
AKR7A2 TFDP1 TSPYL5 MAGED2 P4HTM PHLDA1 RAB11FIP1 ESYT1 KTN1 RBL1 TTPAL MTMR11 GPC4 HSDL2 TRIM6-TRIM34 TUBB2A TRAFD1 MTHFD2 SH3D19 TCEAL2 RHOA TMSB15C NFIB PTPN2 PTMA
DDHD1 CPE PLCE1 NADK2 VASN PCBD1 TMEM38A CPOX FKBP9

Link: https://pubchem.ncbi.nlm.nih.gov/compound/640180
